Organism: Rattus norvegicus
Source: Enrichr library DrugMatrix
Set type: genes differentially expressed in rat or human cells and tissues after a compound
Resource: https://ntp.niehs.nih.gov/drugmatrix/

Up-regulated or higher (279):
Esd, Gpha2, Rps17, Chordc1, Cyp1a2, Immt, Vps29, Rrp7a, Ttc1, Cops4, Cyp3a18, Ccng1, Ugt2b15, Stbd1, Psme1, Nploc4, Psmd13, Enpp2, Ap2m1, Slc7a7, Ptpn21, Nqo1, Jade1, Ccr5, Psmc2,
Rab5if, Tnfrsf11b, Pbld1, RGD1561181, Psmd5, Cacul1, Cd14, Gys2, Zwint, CES5, Mrps31, Pkd2, B3gnt7, Hspe1, Ndufb7, Bkgd, Marchf6, Gna15, Asic3, Tfrc, Bcap31, Mrps7, Akr7a3, Eef2, Acox2,
Psmb7, Psmd2, Tubb4b, Jagn1, Hspb8, Psmc5, Haao, Dusp2, Fabp1, Creb1, Emc3, Insig2, Tusc3, Icam1, Dnajc3, Zranb3, Tmed9, Pcbp1, Psmb3, Cidea, Shmt2, Eif2s2, Bzw1, Ptpn7, Hspa8,
Rpl18, Rps3a, Eif3g, Rexo2, Insyn1, Lactb2, Pabir1, Gsr, Leng9, Gars1, Kcna2, Nedd8, Psma2, Abcb11, Arhgap8, Ran, Fth1, Pgap6, Tsku, Gclm, Banf1, Ppm1f, Rex1bd, Psmd6, Rnf10,
Abcc2, Lrpprc, Mtus1, Capn15, P2rx2, Tmem205, Gstm1, Usp14, Nsa2, Anapc2, Ces1c, Ube2b, Ftcd, Apoa1, Timm13, Naxe, Fam98a, Hmgn1, Sumf2, Psme4, Abcb6, RGD1565889, Ghdc, Ibsp, Capn9,
Adra1b, Psmd3, Abcc3, Rraga, Selenbp1, Chst10, Ciapin1, Vamp4, Cox19, Mrnip, Wbp2, Nudt7, Cdc45, Anp32a, RGD1564906, Igfbp2, Nsmce1, Rpl23, Cmc1, Dhrs1, Rbpms2, Pip5k1c, Faap24, Smyd5, Psmd11,
Afg3l2, Serpina10, Ppp4r3a, Mgst1, Gatad2b, Cisd1, Sars1, Setd1a, Slc3a2, Timm21, Hprt1, Serpini2, Atp6v1a, Psmd4, Rheb, Cyp2c6, Use1, Marchf9, Hmga2, Tacr1, Vps26a, Usp5, Rbm25l1, Rbbp7, Sec23b,
C17h6orf62-ps1, Rab11a, Pgrmc1, Prdx1, Gstt3, Cyb5a, Rbm8a, Ubqln1, Bnip3l, Stat3, UGT1A6, Gamt, Pklr, Kmt2b, C8b, Dapk1, Psma1, Olig1, Trnt1, Ddx24, Eif2s1, Slc22a1, Cyp1a1, Vps51, SULT1C1,
Rad23b, Chrna1, Sod2, Cmbl, Etf1, Aox1, Smim14, Urah, Tbce, Ndufa5, Gda, Tnf, Cldnd1, Pfdn1, Psmc4, Pld2, Slc7a12, Alas1, Glod5, Bola1, Irak1, Katnbl1, Txn1, Psma5, Ccdc47,
Mrpl18, Mrps5, Manba, Tcp1, Dnajc15, Psmb2, Fabp7, Slc22a18, Tnfsf12, Sar1b, Pgam1, Ctsl, Cox14, Tpsb2, Psmd12, Creg1, Sh2b1, Gadd45a, C9h2orf69, Osgin1, Tln2, Ppcs, Zeb1, Arg1, Nit1,
Fabp2, Reep6, Spcs3, Spon2, Sod1, Mrpl17, Nptxr, Osbpl9, Psma4, Cavin3, Cyp2c11, Rnf139, Clu, Psmc1, Prps1, Cct2, Rai14, Gdf15, Pon1, Psma6, Rpl6, Cyp3a23-3a1, Psmd9, Smad5, Gsta2,
Rbis, Ephx1, Vdac3, Perp

Down-regulated or lower (321):
Fads1, Aldh6a1, Rpsa, Itih4, Ca3, Rpl10a, Gdi2, Ang, Csad, Plbd1, LOC100910973, Sult1e1, Sult2a1, Serpina3c, Hand1, Lcat, Hadh, Mgmt, Tmem150a, C4bpb, Otc, Asgr1, Nnt, Mrpl27, Slc19a2,
Slpi, Tm4sf4, Gabarap, Nt5e, Scarb1, Rps6, Fcna, Gbe1, Selenof, Nrep, Decr1, Slc40a1, C1qb, Cideb, Alb, Ebp, Slc25a25, Atp5f1a, Ctsc, Pxmp2, Acss2, Creld2, Acads, Rpl29, Nr1h3,
Prkd3, Tst, Psmb10, Cyp2e1, Stt3b, Stmp1, Slc66a2, Gjd2, Tram1, Bmal1, Hp, Fah, Acox1, Abcc6, Acly, Pdia3, Gc, Cfi, LOC120101643, Gk, Ankrd13c, Akr1d1, Ybx1, Rpl12, Pttg1ip,
Pnrc1, Adora3, Srsf5, Vkorc1, Isca2, Unc5a, Khk, Aif1, Slco2b1, Selenop, Serpina11, Rpl10, Depp1, Hpn, Comt, C2, Pmvk, Lipc, Hebp1, Mrpl15, Map2k5, Mgat4b, Cxcl12, Cdh1, Cd302,
Dio1, Tm9sf2, Plg, Rnase4, Sult1a1, Slc38a3, Asgr2, Cyp4f6, Etfb, Mxd4, Eef1b2, Mrpl16, Pemt, Popdc2, Pkdcc, Zfp36l1, Cdo1, Hao2, Spp2, Serpina3m, Amfr, Erp29, Ppp1r3c, Apoc1, Kynu,
Mfsd2a, Pah, Slc6a13, Mcee, Nsdhl, C1qc, Lamtor2, Swi5, Klkb1, G6pc1, Yipf1, Igfbp3, Nipsnap1, Pgrmc2, Tmem176a, Slc10a1, Tgm2, Orm1, Azgp1, Sparc, C3, Eif4a1, Pnp, Ldha, Sc5d,
Gnmt, Apoa5, Serping1, Bsg, Nfib, Mpc1, Dpyd, Rcl1, Mdh2, Tmem256, Hspa5, Carhsp1, Calm2, Mbl1, Abca8a, Cox7b, Scp2, Nr1h4, G0s2, Avpr1a, Pon2, Macrod1, Slc22a7, Plac8, Slc16a1,
Cyp2a2, Tyrobp, Tsc22d1, Sigmar1, Acta2, Nfe2l2, Cth, RT1-Da, Ier2, Cebpa, Tmem97, Selenow, Rdh11, Pts, Tpt1, Fgb, Hacd2, Chka, Apcs, Acadm, Apoe, Itih3, Oaf, Lhpp, Ephx2,
Ctss, RGD1565157, Cp, Prph, Cyp7a1, Prelid1, Htra1, Abat, Ndufv2, Prodh2, Acsl1, P4hb, Acsl3, Ugp2, Nit2, Abi1, Gck, Dgat2, Ldhal1, Cyp51, Adi1, Cela1, Znrf1, Col18a1, Ndufb8,
Hhex, Nudt4, Bri3, Ei24, Plk2, Crot, Ctsh, Psmb9, Rbp1, Aldh3a2, Sdf2l1, RGD1309362, Mpst, Fasn, Serf2, C1s, Hal, Stac3, Clpx, F10, Pck1, Msmo1, Arhgef19, Tmbim6, Pecr,
Hsd17b10, Hsd17b6, Rarres2, HSD3B, Lypla1, Cxxc5, Prdx4, Acadvl, Rida, Glul, Hmgcs1, Vtn, Tars1, Mtarc1, Uqcrh, Cyp2c22, Pdia5, Bach1, Gckr, C1qa, Fetub, Id2, RT1-DMb, Acp2, Rab29,
Slc27a2, Iah1, Btg2, Rdh7, Gusb, Apoa2, Aadac, Stard10, Srd5a1, Cpb2, Nlgn2, Cyp17a1, Tmed7, Cdc50a, Fmo1, Plaat3, Cd74, Serpind1, Cycs, Phb2, Atp5mc3, Agpat2, Retsat, Wfdc2, Dmgdh,
Atp5f1c, Pfkfb1, Prodh1, Ehhadh, Mvd, Csrp1, Baat, Adh1c, Pgk1, Vegfa, Ccl6, Aadat, Suclg1, Alcam, Fbp1, C4bpa, Rnaset2, Serpina3n, Cept1, Tat, Fads2

Gene set: Miconazole-920 mg/kg in Corn Oil-Rat-Liver-1d
